Organism: Homo sapiens
Source: Harmonizome dataset Tahoe Therapeutics Tahoe 100M Perturbation Atlas
Set type: drug perturbation
Association: gene-drug perturbation associations by differential expression of gene following drug perturbation
Measurement: gene expression by RNA-seq

Increased expression (100):
- FN1 (fibronectin 1)
- ITGA2 (integrin subunit alpha 2)
- ATP13A3 (ATPase 13A3)
- SMAD3 (SMAD family member 3)
- TFPI (tissue factor pathway inhibitor)
- KLF7 (KLF transcription factor 7)
- POSTN (periostin)
- HMGA2 (high mobility group AT-hook 2)
- MYH9 (myosin heavy chain 9)
- RASA2 (RAS p21 protein activator 2)
- NAV2 (neuron navigator 2)
- COL6A3 (collagen type VI alpha 3 chain)
- ANTXR2 (ANTXR cell adhesion molecule 2)
- ARRDC3 (arrestin domain containing 3)
- TOP2A (DNA topoisomerase II alpha)
- VEGFA (vascular endothelial growth factor A)
- ITGB1 (integrin subunit beta 1)
- UAP1 (UDP-N-acetylglucosamine pyrophosphorylase 1)
- SERPINE1 (serpin family E member 1)
- MAP4K4 (mitogen-activated protein kinase kinase kinase kinase 4)
- AXL (AXL receptor tyrosine kinase)
- MICAL2 (microtubule associated monooxygenase, calponin and LIM domain containing 2)
- LOX (lysyl oxidase)
- ELL2 (elongation factor for RNA polymerase II 2)
- ARHGAP29 (Rho GTPase activating protein 29)
- ADAM17 (ADAM metallopeptidase domain 17)
- HSP90AB1 (heat shock protein 90 alpha family class B member 1)
- AKT3 (AKT serine/threonine kinase 3)
- ESYT2 (extended synaptotagmin 2)
- COL4A1 (collagen type IV alpha 1 chain)
- UBA6 (ubiquitin like modifier activating enzyme 6)
- MTSS1 (MTSS I-BAR domain containing 1)
- SBF2 (SET binding factor 2)
- KMT2E (lysine methyltransferase 2E (inactive))
- ECE1 (endothelin converting enzyme 1)
- PPFIBP1 (PPFIB scaffold protein 1)
- MSN (moesin)
- ADAM9 (ADAM metallopeptidase domain 9)
- WWTR1 (WW domain containing transcription regulator 1)
- EIF4G2 (eukaryotic translation initiation factor 4 gamma 2)
- TM4SF1 (transmembrane 4 L six family member 1)
- DPYSL3 (dihydropyrimidinase like 3)
- PSME4 (proteasome activator subunit 4)
- TNIP1 (TNFAIP3 interacting protein 1)
- CENPF (centromere protein F)
- RERE (arginine-glutamic acid dipeptide repeats)
- PPP2R2A (protein phosphatase 2 regulatory subunit Balpha)
- HAS2 (hyaluronan synthase 2)
- CD44 (CD44 molecule (IN blood group))
- EEF2 (eukaryotic translation elongation factor 2)
- MKI67 (marker of proliferation Ki-67)
- ANXA5 (annexin A5)
- CD59 (CD59 molecule (CD59 blood group))
- SQLE (squalene epoxidase)
- KDM7A (lysine demethylase 7A)
- PRKDC (protein kinase, DNA-activated, catalytic subunit)
- NUP58 (nucleoporin 58)
- RAPGEF2 (Rap guanine nucleotide exchange factor 2)
- MBOAT2 (membrane bound glycerophospholipid O-acyltransferase 2)
- NRIP1 (nuclear receptor interacting protein 1)
- SPAG9 (sperm associated antigen 9)
- VMP1 (vacuole membrane protein 1)
- ANKH (ANKH inorganic pyrophosphate transport regulator)
- ANO6 (anoctamin 6)
- MLF1 (myeloid leukemia factor 1)
- ZNF292 (zinc finger protein 292)
- ECT2 (epithelial cell transforming 2)
- PHIP (PHIP subunit of CUL4-Ring ligase complex)
- RIPK2 (receptor interacting serine/threonine kinase 2)
- HIVEP2 (HIVEP zinc finger 2)
- SERINC3 (serine incorporator 3)
- USP47 (ubiquitin specific peptidase 47)
- DIAPH3 (diaphanous related formin 3)
- SPTBN1 (spectrin beta, non-erythrocytic 1)
- ZNF148 (zinc finger protein 148)
- SKIC3 (SKI3 subunit of superkiller complex)
- FOSL1 (FOS like 1, AP-1 transcription factor subunit)
- HNRNPDL (heterogeneous nuclear ribonucleoprotein D like)
- ZFAND3 (zinc finger AN1-type containing 3)
- PHLDA1 (pleckstrin homology like domain family A member 1)
- HIF1A (hypoxia inducible factor 1 subunit alpha)
- ERBIN (erbb2 interacting protein)
- ST3GAL6 (ST3 beta-galactoside alpha-2,3-sialyltransferase 6)
- PSMD2 (proteasome 26S subunit ubiquitin receptor, non-ATPase 2)
- SLC35F5 (solute carrier family 35 member F5)
- FAT1 (FAT atypical cadherin 1)
- ACTN4 (actinin alpha 4)
- RNF145 (ring finger protein 145)
- SF3B1 (splicing factor 3b subunit 1)
- AZIN1 (antizyme inhibitor 1)
- HIPK1 (homeodomain interacting protein kinase 1)
- GOLGA4 (golgin A4)
- ANLN (anillin, actin binding protein)
- BCLAF1 (BCL2 associated transcription factor 1)
- GPSM2 (G protein signaling modulator 2)
- IKZF2 (IKAROS family zinc finger 2)
- ARID2 (AT-rich interaction domain 2)
- UBE2E1 (ubiquitin conjugating enzyme E2 E1)
- TPX2 (TPX2 microtubule nucleation factor)
- SLMAP (sarcolemma associated protein)

Decreased expression (100):
IGFBP3, HSPA5, HSP90B1, CDH13, VIM, NDRG1, COL1A1, TMSB10, PSD3, IER3, GAPDH, RPS8, TIMP3, SPOCK1, RPL35A, TGFBI, RPS6, AHNAK, CXCL8, SERPINE2, TPT1, DPYD, MT2A, CADM1, FBN1,
CANX, TMEM158, PTMA, SLC39A14, MARCKS, TRPS1, HLA-B, ZBTB20, HILPDA, NAMPT, FNDC3B, SQSTM1, ASPH, RPL26, SPARC, ENO1, RPL23, FTL, LIMS1, P4HA2, PFKFB4, NALF1, MTDH, LPP, GBE1,
GOLGB1, RBMS3, TPM4, ABI3BP, ACTG1, RPL30, GLIS3, RPL34, COL1A2, IFI6, RPS3, RPL12, NKAIN3, RPL37A, PLOD2, RRBP1, LGALS1, RPLP1, COL5A1, SP100, RPL11, RPS20, S100A9, RPL19, RPS12,
RPL28, CALR, PDE3A, ARFGAP3, TMSB4X, ITPR1, RPL5, NEK10, RPS19, ADAMTS6, MAP4, RACK1, RPS25, ZC3HAV1, IL6ST, MAGI2, KCNMA1, SPDYA, JARID2, RPL36, CNTN5, GNB1, CUX1, SEMA5A, SEC61A1

Gene list: Voriconazole_HS-578T
Voriconazole perturbation in HS-578T cell line (Tahoe Therapeutics)
